Gene set: Hepatitis Ns5A Stabilizes Growth-Regulatory GSE102910 1
Species: Homo sapiens
Database: Enrichr library RNAseq Automatic GEO Signatures Human
Study: GSE102910
Set type: genes differentially expressed between conditions of a GEO RNA-seq study

Up-regulated or higher (250):
ABCA3, AC009065.1, ACSS1, ADAM11, ADAP2, ADGRA2, ADGRB2, AGPAT4, AKAP12, AKT3, ALDH1A3, AMOT, APOBEC3C, APOOL, ARHGEF10, ARHGEF6, ARHGEF9, ARL10, ARNT2, ATAT1, ATP11C, ATP1A3, ATP6V1G2-DDX39B, BACE2, BEND4,
BMP6, BMP7, BRSK2, BRWD3, BTNL9, CA8, CACNA2D2, CACNA2D3, CALCB, CAMK1D, CCDC3, CCND2, CDR1, CELF2, CEP15, CFHR1, CHM, CITED1, CKMT1B, CNPY1, CNTFR, CNTN1, COL25A1, COL4A1, COL4A2,
COL5A1, COL6A2, CRABP2, CSMD1, CSPG5, CTBP2, CUX2, CYFIP2, DASS-161H22.6, DLG3, DMC1, DOCK3, DPYSL4, DYNC2H1, DYNLT3, ECEL1, EDNRA, EEF1A2, ELAVL2, EMILIN3, EN2, EPB41L3, EPHA3, EPHA4, EPHA7,
EYA2, FAR1, FBN2, FHL1, FLT4, FOXF2, FXYD5, FXYD6, GAS6, GC, GIPC3, GLB1L2, GNG2, GPC1, GPC4, GPR27, GPRASP2, GRIP1, HK1, HLA-B, HLA-C, HMGN5, HOXB9, HOXD10, HOXD13,
HOXD9, HPCAL4, HS6ST3, HSPA12A, HSPA4L, HTRA1, IGFBP5, ILDR2, INA, INTS6L, IQSEC2, IRF8, IRS4, ISYNA1, ITGA5, ITGA8, KBTBD11, KCNC3, KCNG1, KCNJ12, KCNQ2, KCNQ5, KCTD12, KIAA1549L, KIF1A,
KIF26A, KIRREL1, KIT, LDHB, LITAF, LMOD1, LPCAT2, LRCH2, LRRIQ1, LY6E, MAGED1, MAGED4, MAGED4B, MAP9, MAPK8IP2, MARK1, MATK, MBOAT2, MEIS3, MID2, MLXIPL, MRC2, MSN, NALF2, NAP1L3,
NBDY, NCAM1, NEBL, NEFL, NEFM, NFATC4, NMU, NOTCH3, NOVA2, NPAS1, NPTX1, NRN1, NTN1, NUDT11, NUPR1, PALD1, PBDC1, PCDH10, PDPN, PDZD4, PELI2, PFKP, PHF21B, PHKA1, PJA1,
PLAT, PLG, PNMA2, PNMA8A, POU4F1, PREX1, PRKCZ, PRKG1, PRMT6, PRNP, PRPS2, PTK7, PTPN13, PTPRG, PXDN, RADIL, RANBP17, RASA3, RASSF2, RBM23, RCN1, RIMS4, RNF150, RP11-382A20.3, RP6-24A23.6,
RPS6KA2, SCML1, SDK1, SEPTIN3, SERTAD4, SH3BGRL, SH3GL3, SHISAL1, SIM2, SLC35F1, SLC35F2, SLC41A1, SLC6A15, SLC6A8, SLCO4A1, SLITRK5, SNCB, SPART, SPIN3, SPIN4, SPINT2, SPTB, STUM, SULF2, SULT4A1,
SUSD5, SYK, TAF4B, TAP1, TBX1, TENM3, TIAM1, TMEM132E, TMEM255A, TMTC1, TOX2, TP53I11, TSC22D3, TTYH2, TUB, TUSC3, UBE2E2, UPRT, UST, VASH1, WDR17, ZCCHC12, ZNF204P, ZNF512B, ZNF711

Down-regulated or lower (250):
ANXA13, DPYSL2, DHRS11, UBA52P5, MEP1A, TCN2, BCAS1, GBP3, C2orf72, TFF3, CRISP3, ACSL5, SYT7, HPN, C6, TNNI1, VILL, PBXIP1, ARHGDIB, CIDEC, CST3, CTSE, NPIPA8, S100A14, PRAP1,
PARP12, ANXA1, OSBPL10, TM4SF1, PLAC8, MALRD1, TSPAN1, ACY3, SULT1A2, FXYD3, COL2A1, PRSS23, RFLNA, GUCY2C, CD300LF, C1orf210, CEACAM6, APOD, SI, GSTP1, LGALS3BP, CALCR, CHRNA1, TM4SF20, LAMB3,
ATP2A3, TDP2, CDH17, DPEP1, FLI1, AVPR1A, GMDS, EGF, MAPK13, HEPACAM2, ARHGEF16, FBXO2, SLC6A14, ALPI, SLC37A1, YIPF2, GPD1, PDLIM1, TFF1, ABCG2, NTN4, ST6GALNAC1, NOX1, TNNC1, CYP2S1,
MYO7B, RASSF6, TM6SF2, EPHB2, TSPAN13, PPCS, GASK1B, TFEC, APOC4-APOC2, MYOF, ENDOD1, SCFD1, GGT1, PHGR1, PPP1R14A, BIN1, VSIR, STARD10, CDH1, RBP2, S100A6, CCL15, CDCP1, SLC15A1, TUBB3,
IL6R, LRP10, BEX1, S100P, MARVELD1, DKK3, OAS3, COL17A1, SLCO2A1, STX3, SFXN3, DPP4, VIL1, TJP3, CAPG, KLHL41, LPGAT1, VIPR1, SEMA4G, MYO1A, FMOD, TG, TIMP2, IGFBP3, PAPSS2,
NPM1P25, SUSD2, SLC7A7, LRRN1, TINAGL1, GJA1, CDHR5, CD68, PARM1, GALNT3, CD74, S100A10, NR1I2, KRT15, CHPF, MPZL3, C19orf33, CLIC5, HMGCS2, NTS, SLC39A4, PECAM1, HEPH, ADCY10P1, ITGB8,
C4BPB, APOA4, LASP1, NPW, FERMT1, ODAM, DNAJC15, TTC22, CACNG4, SLC1A3, TMEM45B, SULT1A4, ASAH2, CA4, IL2RG, GYS2, SH3BGRL3, IL18, SLC26A3, AGR3, LGALS3, GIPC2, CD7, USH1C, PKIB,
SDCBP2, AGXT2, FAM151A, LAMC2, UPK1B, SLCO2B1, TNFRSF11B, ADGRG7, EPCAM, CLTRN, KIF12, CYP2C19, MTMR11, QSOX1, LYPD6B, ADGRG1, FOLR1, AGR2, IGSF9, TUBBP5, GRK5, HKDC1, CAPN8, OAS1, NQO1,
ESRP1, MUC13, SLC3A1, TAC3, SERPINB6, TMPRSS2, KRT19, TLX1, SIAE, MICAL1, TIMP4, CALML4, TTR, TSPAN8, PROM1, SLC39A5, PI3, FAXDC2, S100A11, ETV4, GPRC5A, GALNT5, HEATR5A, CDS1, ZG16,
KCNK6, STK39, ACE2, LGALS2, TMED3, ARHGAP27, SPINT1, CRIP1, EPS8L3, NELL2, TFF2, SLPI, EPS8L2, SCGN, HSD3B1, GBA3, GSTO1, AOX1, MICAL2, ANPEP, GPX2, LIPH, PLB1, SLC43A3, LCT
